# LJP006 A375 24H-JW-7-24-1-3.33

Organism: Homo sapiens
Source: Enrichr library LINCS L1000 Chem Pert
Set type: genes differentially expressed after treatment with a drug or compound
Resource: https://clue.io/

Up-regulated or higher (62):
- SFRP4 (secreted frizzled related protein 4)
- VEGFA (vascular endothelial growth factor A)
- ATF3 (activating transcription factor 3)
- TAPBPL (TAP binding protein like)
- STS (steroid sulfatase)
- IGBP1 (immunoglobulin binding protein 1)
- CEMIP (cell migration inducing hyaluronidase 1)
- PIK3IP1 (phosphoinositide-3-kinase interacting protein 1)
- SULF1 (sulfatase 1)
- CCNB1IP1 (cyclin B1 interacting protein 1)
- SNHG32 (small nucleolar RNA host gene 32)
- MME (membrane metalloendopeptidase)
- NT5E (5'-nucleotidase ecto)
- SAT1 (spermidine/spermine N1-acetyltransferase 1)
- CMAHP (cytidine monophospho-N-acetylneuraminic acid hydroxylase, pseudogene)
- SYBU (syntabulin)
- NPC1 (NPC intracellular cholesterol transporter 1)
- SLC7A7 (solute carrier family 7 member 7)
- MAGEA3 (MAGE family member A3)
- CEBPB (CCAAT enhancer binding protein beta)
- GATA6 (GATA binding protein 6)
- LETMD1 (LETM1 domain containing 1)
- SLC25A6 (solute carrier family 25 member 6)
- SLC38A1 (solute carrier family 38 member 1)
- ROBO1 (roundabout guidance receptor 1)
- OPTN (optineurin)
- SLC12A2 (solute carrier family 12 member 2)
- KYNU (kynureninase)
- CD55 (CD55 molecule (Cromer blood group))
- HLA-DQA1 (major histocompatibility complex, class II, DQ alpha 1)
- HLA-DRA (major histocompatibility complex, class II, DR alpha)
- CHI3L1 (chitinase 3 like 1)
- ZNF277 (zinc finger protein 277)
- LAMP2 (lysosome associated membrane protein 2)
- IRS2 (insulin receptor substrate 2)
- TPP1 (tripeptidyl peptidase 1)
- TMEM135 (transmembrane protein 135)
- NUPR1 (nuclear protein 1, transcriptional regulator)
- H2AC6 (H2A clustered histone 6)
- STEAP1 (STEAP family member 1)
- LGALS4 (galectin 4)
- MAFF (MAF bZIP transcription factor F)
- PHYH (phytanoyl-CoA 2-hydroxylase)
- GDF15 (growth differentiation factor 15)
- SOD2 (superoxide dismutase 2)
- DGLUCY (D-glutamate cyclase)
- RGS10 (regulator of G protein signaling 10)
- SQSTM1 (sequestosome 1)
- C6orf62 (chromosome 6 open reading frame 62)
- SULT1A1 (sulfotransferase family 1A member 1)
- ASS1 (argininosuccinate synthase 1)
- MFAP5 (microfibril associated protein 5)
- PHLDA2 (pleckstrin homology like domain family A member 2)
- NEAT1 (nuclear paraspeckle assembly transcript 1)
- CXCL10 (C-X-C motif chemokine ligand 10)
- ANTKMT (adenine nucleotide translocase lysine methyltransferase)
- MYO5C (myosin VC)
- COMP (cartilage oligomeric matrix protein)
- CELF2 (CUGBP Elav-like family member 2)
- NR4A3 (nuclear receptor subfamily 4 group A member 3)
- ISG20 (interferon stimulated exonuclease gene 20)
- LDLR (low density lipoprotein receptor)

Down-regulated or lower (64):
FGFR3 KIF14 TSPAN13 SCGB1D2 MKI67 KIF20A TPX2 POLE2 PBX1 CTSV ZFP36L1 TUBB2A CXCL14 TACSTD2 S100A2 FAM162A CSTA CCNF CHEK2 MCM4 MYBL2 SMARCA4 AQP3 MSX1 FSTL1
TJP2 SPRR1B CCNA2 TUBG1 GTSE1 LPL CDC6 DTL SFN ATAD2 LTF DEFB1 ECM1 CDC25A NFATC3 PLAT TUBB3 UBE2S GINS1 GINS2 CIT HLTF IGHD FOXM1 BUB1
FEN1 FABP5 AURKA SPARC KIF18B CD24 ANP32E DSP GATM TRIP13 TUBB4B RNASE1 KRT5 SHCBP1
